# TP63 DEPLETION HUMAN GSE5993 CREEDSID GENE 90 DOWN

Organism: Homo sapiens
Source: ChEA3 benchmark signatures
Content: genes that go down after a single transcription factor is knocked out, knocked down or overexpressed (GEO study)

Genes (378):
KRT17, CLSTN1, KRTAP3-1, NDUFAB1, TMEM123, H3P6, DEGS1, RAN, LUZP6, FUNDC2, PSMB3, RACGAP1, TIMMDC1, RPS3A, MRPL36, DDX39A, HSPH1, FABP5, PABPC3, NDUFB10, XPOT, NARS1, KRT5, RPS7, GOT2,
PSMB6, HNRNPA0, TMA7, NDUFS6, COX7B, SRP9, TXNDC5, SKP2, VBP1, FRMD6, NHP2, TBCA, MORF4L2, NPTN, TAX1BP3, PTTG1, ATXN10, JAG2, IARS1, YWHAE, PRNP, NDUFA12, ATP5PB, DUSP14, ETFA,
DYNLT2B, STRAP, TUBB4B, TOP2B, MT-ND3, PRDX4, OLR1, ATP1B3, RPL27, DYNLL1, RPL10A, EEF1B2, CTNNAL1, PSMC5, YWHAG, BHLHE40, WDR82, SNHG19, SNRPG, KPNA2, FAT1, PSMB5, PSMB7, SKP1, KIF20A,
UBE2E3, CUTA, SNRPD3, CD24, UBA52, MLF2, RPL24, TSPAN6, EIF3CL, RPS26, EBNA1BP2, UQCRC1, NEFL, OAT, TOMM5, RPS6, PDLIM1, ATP6V1E1, KLHL13, DSC3, CHCHD2, COX5B, COX6C, STIP1, THBS1,
PBK, NDUFA13, PEBP1, ZNG1A, MORF4L1, CKS1B, PSMD10, UGT1A8, H4C3, FTL, RPL22, KRT6A, CCT7, TKT, SNRPD2, KTN1, CCT4, PLEKHA1, PSMC3, TUBA1C, NUDT21, JAG1, ATP5MK, HSP90AB1, EIF4H,
CTSB, SRSF2, MIF, MXRA7, EGFL6, CD99, RPLP0P6, TUBB3, ARPC2, DBI, NAA50, TCEAL9, SETP4, MRPL15, DSTN, HMGB1, PERP, PTGES3, PHB2, FGFR3, CAV1, YBX1, OTUD1, HMGN1, SLC7A5,
RPL29, BASP1, BIRC5, RPS25, GPI, PSMD8, CD81, SOWAHC, VCP, KRT10, CCT2, GGCT, HADH, BAG3, S100A2, KRT6C, HACD2, CDIPT, ERH, SUMO2, AMZ2, SOD1, CPNE3, DPM1, GABARAPL2,
RAP1B, ADI1, NDRG1, BCAP31, LDHB, AP2M1, PSMC1, COX4I1, MRPS16, MRPS24, DPY30, RBBP7, MRPL53, CCT5, CSE1L, NDUFB9, TXNRD1, CFL1, GCLC, NDUFB4, STUB1, RRM1, SACK1D, REEP3, PSMD2,
ILF2, PTDSS1, AKR1B10, UQCRH, CA2, CKB, RPL22L1, RPS16, DANCR, PDCD10, ATP5F1B, UFD1, CKS2, MRPL51, ANXA8, KRT6B, GCSHP5, PPP1CC, UQCRQ, RAD21, SERPINB2, ATP5MC1, ATP5PF, CIAO2A, RPL21,
GDI2, HSPE1, PFN2, TRMT112, ENO1, EEF1G, RHOBTB3, MORF4, PSMB1, PPIF, CDC26, TP63, GJA1, RCN2, STARD7, VDAC3, TUBB, ATP5PD, IRF2BPL, HSD17B10, ARPC5, CCT3, HINT1, RPL17, UBE2S,
ATP5F1C, GLDC, HIF1A, VDAC2, IARS2, DDB1, GLUL, GTF2IP1, GNL3, VDAC1, MTCH1, CBX1, BEX3, RPLP0, PSMD14, NUCLEOLIN, ODC1, UGT1A10, DEK, IGFBP2, RPL6, OAZ1, RPL18AP3, G3BP2, DCTN3,
NMU, RPL30, COPS5, AHCY, LSM7, CDH1, RPS18, LAMTOR1, CDK1, TXNDC17, GOLPH3, NDUFA8, TOP2A, CTSH, HNRNPH1, PSMD3, SPCS1, ADM, TOMM6, NAE1, MRPL21, RUVBL2, NDUFS5, HSPA2, PRDX6,
EIF3L, RRM2, HSPB1, EBPL, SNHG16, JTB, UQCRFS1, OLFML2A, YWHAB, RARS1, YWHAQ, SF3B5, FBL, NQO1, UBAC1, STOML2, ITGAE, KRT14, POLR2E, ATP5MG, ANAPC13, ACTR3, TMPRSS11E, HACD3, ATP5MF,
SGPP1, SET, UQCR10, H2AZ1, FHL2, TRA2B, GLO1, HDAC1, UBE2C, CDK2AP1, PABPC1, PITPNB, SNRPE, FLNA, CALM2, MRPL3, DHCR24, RPL5, TPI1, SLC3A2, NDUFA1, DAD1, PRPF8, GMPR2, GJB2,
PSAT1, NPM1, RAB34, NDUFB5, ATP5MC3, NME1-NME2, PARK7, CCND2, GPX4, MEST, PSMD12, TCEAL4, FAU, PRDX5, ISCU, RPL41, SNRNP25, SNRPF, DDX5, PSMG1, TUBA4A, LRRC47, LDHA, DMAC1, MRFAP1,
CDKN3, GJB6, PSMA1
